Organism: Homo sapiens
Source: Harmonizome dataset CMAP Signatures of Differentially Expressed Genes for Small Molecules
Set type: small molecule perturbation
Association: gene-small molecule associations by differential expression of gene following small molecule perturbation
Measurement: gene expression by microarray

Increased expression (99):
SRSF5 PAX3 TGFB2 NNAT FCAR PSAT1 COL13A1 DCTN1 SLC5A2 CFAP410 FUT5 ABCF2 SPINK5 LAIR2 NKX2-1 PIN1P1 MUC4 SFTPB MX2 SAYSD1 LTBP4 LINC02249 TGM2 PDE4A YY2
FGF13 MAPK7 ERCC2 CYTH4 SERPINB8 GPRC5D PTCRA KCNK2 POMT2 NCLN CACNB1 PFKFB2 SPON1 GRK5 SMR3A CYP2D6 GIPR KIFC3 BICDL1 SCN8A ERAP1 PYY OTOR LRRFIP1 NEK9
GP2 PDE6A RPS6KA6 TTPA PTPRD CD200 CD58 ITGAM SOD3 SIRT5 THTPA EPHB1 DEFA5 EFCAB6 WAS DEFB126 ZEB1 APBA1 UTP14A TFDP3 CD52 CIITA ANKRD1 CRYBG2 DENND1C
TCL6 POPDC3 KCNIP1 GRM1 RNF126P1 KIF13A FGF18 FABP3 CTIF CHRNA3 ABCC8 TAAR3P GNAO1 POU6F1 LAMA4 TUBBP5 R3HDM1 THEMIS2 SLC30A3 TRO PPP1R17 PAPPA2 ABL2 WSCD1

Decreased expression (98):
ABLIM3, ADAP2, ADCY6, AEN, ALKBH1, ALPK1, AMT, ANKRD13C-DT, ARMCX2, ASAP1-IT1, BEX4, BMP4, C10orf88, C1orf159, CBX7, CCNO, CES3, CLCN2, CLDN9, CLGN, CNR2, CRYBB2P1, CYP1A1, DGKE, DNAJA4,
DRD1, DSPP, EFNA3, ERCC6, FAM131A, FBXO31, FFAR2, FGF23, FILIP1L, FKBP1B, GMIP, GPATCH2L, GRPR, GSTA4, H2AC14, INCENP, ISG15, JMJD4, LINC00597, LOC202181, LOC257152, LOXL3, LRRC20, MALL, MBIP,
MCOLN1, MMP9, MOSPD3, NALF1, NEK11, NIPSNAP2, NME5, NOCT, NPIPB3, NSUN3, OR7E156P, OSGIN1, OVOL1, PGP, PLEKHB1, POLR2J2, PRR14L, RASSF8, REM1, RFXAP, RUNDC3B, S100A2, SCN1B, SCRN3, SLC25A21,
SLC25A23, SLC5A5, SLC67A1-AS, SLC68A1, SMIM14, SREBF1, STBD1, STIM1, TBX19, TMEM254, TRAPPC14, UBTD1, YBX2, ZBTB33, ZBTB44, ZFP37, ZNF134, ZNF205, ZNF219, ZNF34, ZNF480, ZNF484, ZNF804A

Gene list: pentoxyverine-5610
